CPC007 VCAP 6H-jas07 008-10.0
Homo sapiens, Enrichr library LINCS L1000 Chem Pert

Set type: genes differentially expressed after treatment with a drug or compound
Resource: https://clue.io/

Up-regulated or higher (20):
- ACAA2 (acetyl-CoA acyltransferase 2)
- ADAM10 (ADAM metallopeptidase domain 10)
- ARHGAP28 (Rho GTPase activating protein 28)
- BAHCC1 (BAH domain and coiled-coil containing 1)
- BNIP3 (BCL2 interacting protein 3)
- CD40 (CD40 molecule)
- CDK16 (cyclin dependent kinase 16)
- COPZ1 (coat protein complex I subunit zeta 1)
- CPOX (coproporphyrinogen oxidase)
- DCAF11 (DDB1 and CUL4 associated factor 11)
- DLEC1 (DLEC1 cilia and flagella associated protein)
- HERPUD1 (homocysteine inducible ER protein with ubiquitin like domain 1)
- HMOX1 (heme oxygenase 1)
- HSPG2 (heparan sulfate proteoglycan 2)
- IDUA (alpha-L-iduronidase)
- IFNGR1 (interferon gamma receptor 1)
- OGDH (oxoglutarate dehydrogenase)
- RADX (RPA1 related single stranded DNA binding protein, X-linked)
- RRAGA (Ras related GTP binding A)
- TAF4 (TATA-box binding protein associated factor 4)

Down-regulated or lower (10):
AAGAB, APOE, ATAT1, ATP2A3, BLK, C2, CCL5, CENPN, EVA1B, HADHB
